Hydroxyfasudil_NCI-H1792
Homo sapiens, Harmonizome dataset Tahoe Therapeutics Tahoe 100M Perturbation Atlas

Hydroxyfasudil perturbation in NCI-H1792 cell line (Tahoe Therapeutics)

Set type: drug perturbation
Association: gene-drug perturbation associations by differential expression of gene following drug perturbation
Measurement: gene expression by RNA-seq

Increased expression (100):
AKAP12, VIM, PCBP2, HSP90AA1, CXCL8, ENO1, ITGA2, LRRFIP1, ANGPTL4, RPS6, HSP90AB1, CDCP1, PABPC1, IGFBP3, NAV2, EEF2, CA12, ARHGAP5, CD44, MAP1B, FAM13A, SRRM2, ITGBL1, P4HB, ANKRD28,
KTN1, RPS12, STC1, MYADM, PDE4D, FN1, LDHA, FTH1, EHBP1, PLIN2, TIMP1, RPS3, BNIP3L, P4HA1, B2M, ZMYND8, DCBLD2, AKAP9, EIF1, BPTF, ZFP36L1, FNDC3B, IL1B, ASPH, EGFR,
RPS8, PHLDA1, RPL3, KDM2A, HNRNPA1, FNIP1, ATP2B1, APLP2, LOXL2, DAB2, DDAH1, HDAC9, SQSTM1, VEGFA, NR3C1, MCL1, NRP1, VMP1, UACA, ATP2B4, RAB27B, DOCK5, CXCL5, UBXN4, HIVEP2,
TGM2, WLS, PDIA3, LOC102724023, GOLGA4, ECPAS, RND3, PPP1R15A, EDIL3, ABCA1, NFATC2, REL, PLOD2, OPTN, BNIP3, TPM3, CSDE1, PRRC2C, SIPA1L1, SLIT2, IRAK2, DARS1, PAG1, LRRC49, SAMD4A

Decreased expression (100):
- HSPA5 (heat shock protein family A (Hsp70) member 5)
- SDK1 (sidekick cell adhesion molecule 1)
- CDH13 (cadherin 13)
- RBM39 (RNA binding motif protein 39)
- KDM3A (lysine demethylase 3A)
- CD55 (CD55 molecule (Cromer blood group))
- GLCCI1 (glucocorticoid induced 1)
- FAM20C (FAM20C golgi associated secretory pathway kinase)
- RAB1A (RAB1A, member RAS oncogene family)
- RICTOR (RPTOR independent companion of MTOR complex 2)
- TMSB10 (thymosin beta 10)
- STAT1 (signal transducer and activator of transcription 1)
- APBB2 (amyloid beta precursor protein binding family B member 2)
- GNAS (GNAS complex locus)
- IER3 (immediate early response 3)
- NCOA7 (nuclear receptor coactivator 7)
- ERN1 (endoplasmic reticulum to nucleus signaling 1)
- RAP1B (RAP1B, member of RAS oncogene family)
- ELL2 (elongation factor for RNA polymerase II 2)
- AGAP1 (ArfGAP with GTPase domain, ankyrin repeat and PH domain 1)
- TPST1 (tyrosylprotein sulfotransferase 1)
- VCL (vinculin)
- MARCHF6 (membrane associated ring-CH-type finger 6)
- ARIH1 (ariadne RBR E3 ubiquitin protein ligase 1)
- ZNF804A (zinc finger protein 804A)
- MECOM (MDS1 and EVI1 complex locus)
- COL7A1 (collagen type VII alpha 1 chain)
- DNAJC1 (DnaJ heat shock protein family (Hsp40) member C1)
- SPAG9 (sperm associated antigen 9)
- TMEM263 (transmembrane protein 263)
- SCD (stearoyl-CoA desaturase)
- NAMPT (nicotinamide phosphoribosyltransferase)
- RABGEF1 (RAB guanine nucleotide exchange factor 1)
- CDK14 (cyclin dependent kinase 14)
- FUS (FUS DNA/RNA binding protein)
- RPLP1 (ribosomal protein lateral stalk subunit P1)
- NUMB (NUMB endocytic adaptor protein)
- NRG1 (neuregulin 1)
- SP100 (SP100 nuclear body protein)
- ITGB1 (integrin subunit beta 1)
- CAMK1D (calcium/calmodulin dependent protein kinase ID)
- INTS6 (integrator complex subunit 6)
- FOXO3 (forkhead box O3)
- ABL2 (ABL proto-oncogene 2, non-receptor tyrosine kinase)
- TFPI2 (tissue factor pathway inhibitor 2)
- SMAD2 (SMAD family member 2)
- ITCH (itchy E3 ubiquitin protein ligase)
- SSBP2 (single stranded DNA binding protein 2)
- UBR5 (ubiquitin protein ligase E3 component n-recognin 5)
- RAB5A (RAB5A, member RAS oncogene family)
- BHLHE40 (basic helix-loop-helix family member e40)
- GFPT1 (glutamine--fructose-6-phosphate transaminase 1)
- UBE2E2 (ubiquitin conjugating enzyme E2 E2)
- TRPC4AP (transient receptor potential cation channel subfamily C member 4 associated protein)
- WAC (WW domain containing adaptor with coiled-coil)
- MORF4L2 (mortality factor 4 like 2)
- USP3 (ubiquitin specific peptidase 3)
- RIGI (RNA sensor RIG-I)
- PARP8 (poly(ADP-ribose) polymerase family member 8)
- RALY (RALY heterogeneous nuclear ribonucleoprotein)
- BMPR2 (bone morphogenetic protein receptor type 2)
- PARD3 (par-3 family cell polarity regulator)
- NF1 (neurofibromin 1)
- TRPS1 (transcriptional repressor GATA binding 1)
- WDR45B (WD repeat domain 45B)
- SPRED2 (sprouty related EVH1 domain containing 2)
- TRA2A (transformer 2 alpha homolog)
- QKI (QKI, KH domain containing RNA binding)
- CNOT2 (CCR4-NOT transcription complex subunit 2)
- TBC1D22A (TBC1 domain family member 22A)
- CUL3 (cullin 3)
- CTBP2 (C-terminal binding protein 2)
- SEC24D (SEC24 homolog D, COPII component)
- ARID4B (AT-rich interaction domain 4B)
- DUSP16 (dual specificity phosphatase 16)
- TPT1 (tumor protein, translationally-controlled 1)
- MAP4 (microtubule associated protein 4)
- SERPINE1 (serpin family E member 1)
- VRK2 (VRK serine/threonine kinase 2)
- SLC5A3 (solute carrier family 5 member 3)
- FBXO11 (F-box protein 11)
- CACNB4 (calcium voltage-gated channel auxiliary subunit beta 4)
- LRRFIP2 (LRR binding FLII interacting protein 2)
- PNPT1 (polyribonucleotide nucleotidyltransferase 1)
- WSB1 (WD repeat and SOCS box containing 1)
- MEF2A (myocyte enhancer factor 2A)
- PTGS2 (prostaglandin-endoperoxide synthase 2)
- ANK3 (ankyrin 3)
- SMURF2 (SMAD specific E3 ubiquitin protein ligase 2)
- SH3RF3 (SH3 domain containing ring finger 3)
- TAS2R14 (taste 2 receptor member 14)
- EFNA5 (ephrin A5)
- HSP90B1 (heat shock protein 90 beta family member 1)
- ANXA2 (annexin A2)
- IFRD1 (interferon related developmental regulator 1)
- CDC73 (cell division cycle 73)
- TMSB4X (thymosin beta 4 X-linked)
- IGF1R (insulin like growth factor 1 receptor)
- PEAK1 (pseudopodium enriched atypical kinase 1)
- SMURF1 (SMAD specific E3 ubiquitin protein ligase 1)
